Organism: Homo sapiens
Source: Enrichr library RNAseq Automatic GEO Signatures Human
Set type: genes differentially expressed between conditions of a GEO RNA-seq study

Up-regulated or higher (250):
LRRC23, DLEC1, DMAC1, BRICD5, TMEM38A, GRID2IP, TOE1, BIN2, DNAH9, IL12RB2, TRAF6P1, SPSB2, RP11-618P17.4, PHKG1, TMEM63B, TRIM58, RP11-288E14.2, SLCO4C1, SELENOV, KY, SLC26A11, ZIC4, AMACR, CAMK2B, GPAT2,
PANO1, EXOSC3P1, C1QTNF6, KLHL32, KRTAP5-2, OR4A49P, MAP1LC3A, RP11-382D8.5, NF1P4, ASS1P2, SHC2, SLC14A1, ERP27, AC007318.5, FAM135B, HIVEP3, FUT7, RP11-694I15.7, PCDHGA2, TBC1D2, ABC7-42404400C24.1, ACTG1P17, CTC-360G5.8, ZNF322P1, SLC37A2,
RHOXF2B, IGSF11, RP11-1277A3.2, GAPDHP22, TM6SF2, MS4A4E, DLG4, VAMP5, CFAP95, RP11-589F5.4, RPL18AP3, GPD1, PSEN2, ZNF274, DIRAS2, JUN, TMEM52, PCDHGA12, KAT2A, TEKT4, KAT8, GPSM3, CPTP, RP11-23J9.7, ZNF487,
CLEC4F, CYS1, RP11-977G19.10, RP11-163O19.8, HSD11B1L, ZNF575, CH17-260O16.1, SCN2B, RP1-130H16.18, RP11-462B18.1, PCDHB2, MEIS3P2, RP11-57A19.4, ZNF815P, HCG4P3, GLI4, ANGPTL8, CARD10, PUS1, DHRS4L1, HSD17B8, AC243687.1, C6orf52, ZFYVE28, ART5,
RP11-106M3.2, DNAAF3, NEK2P4, CA11, AOC2, RP11-20I23.3, AP006285.2, PCDHGA11, HSP90AB2P, AL022397.1, MTCO2P17, STYXL1, CACNA1B, MMP17, CTD-2666L21.1, ANKRD55, SLAMF7, CLDN3, CLEC16A, GTF2IP5, CLDN4, CLCF1, RP11-696L21.2, APLNR, RNASE4,
LPCAT1, RP11-26J3.4, LEAP2, FOXD4, ZBTB7A, AIRE, SLC25A1P3, TDRD6, NOC2LP1, CERS1, TTC23L, SVIL, ARTN, CFAP206, IHH, INSYN1, SH3BP1, BTF3L4P2, VASN, AC004985.12, GPX2, CALCR, ENKD1, IQCN, CFAP61,
SLC25A48, CGA, ALX3, ERFE, KLHL2P1, PATE4, YBEY, HERC2P10, PFKFB1, RPS6KL1, TSLIG3C, TMEM105, RP11-15J10.1, ARL13A, PCDH8, SEMA6B, TPPP3, CIB1, LCAT, SLC9A3, KLF11, IRAG1, C1orf167, AC109486.1, HOXD9,
EEF1DP2, FKBP1B, OR6L2P, RHCG, RP11-241F15.7, BORCS8, PEAR1, RP11-368M16.10, CD37, RP11-751K21.1, HOXD8, DCLK3, CCDC149, CRHR1, KLK7, CORT, ISCA1P4, EIF3FP3, INHA, C8G, NEU4, IL11, CES1P2, KCNJ5, CTC-487M23.8,
ARRDC1, NAT8, BNIP3P5, RAB11FIP3, SDF2L1, RP5-944M2.4, RTN4RL1, RP5-1187M17.10, CUL7, SLC27A3, GPR150, INAFM1, ZYX, FTLP10, CNN2P1, CDRT15, HPN, ALPK3, AZIN2, FOXA3, SUN3, DENND1A, IGFALS, RHPN1, RP11-308D16.2,
TMEM161A, H2BC12, RASL11A, SHISA7, MDGA2, SAP25, AP006285.1, MED15P7, MUC4, C4A, DBNDD2, SLC16A5, FAM162B, RILP, SYT2, RP11-1348G14.6, CPZ, TMEM179B, RP11-567G24.1, CILP2, PVRIG2P, NKD1, TRIM7, RP11-108O10.8, CFDP1

Down-regulated or lower (250):
ABCB10, ABCC6, AC006538.4, AC007906.1, AC009237.2, AC125232.1, AC242988.1, ACMSD, ADAM17, AKTIP, AL022344.2, AL049794.1, AL354828.1, AL513122.2, AL596220.1, ALDH1L2, ALPP, ANKRD18DP, ANKRD30B, ANKRD37, AP000350.6, ARL9, ASB7, ASPG, BCAM,
BET1, BNIP3P10, BTG1P1, BTNL9, C1QTNF3-AMACR, CAB39, CAP2P1, CAPN13, CCDC162P, CCDC43, CCDC68, CCDC82, CD24, CDH15, CECR2, CNIH1, COX11, CTB-33G10.1, CTC-273B12.7, CTC-559E9.6, CTD-2285G11.1, CYP2U1, DAB2, DEGS1, DENND6A,
DHX29, DMKN, DRC12, DUS4L, DUSP28, EEF1A1P7, EFHB, EID1, EPS15, FAM3B, FAM47E-STBD1, FAM86HP, FANCD2OS, FDXACB1, FECH, FHIP2A, GABBR2, GAN, GAPDHP40, GARS1, GCA, GIMAP1, GNA14, GOLGA8IP, GP6,
GRK7, GSG1, GUSBP5, GYS2, HEATR5A, HERC6, HMGB1P39, HMGN2P46, HMGN4, HNRNPA1P2, HNRNPA1P21, HNRNPA1P26, HPF1, HPGD, HPRT1, HSP90AA6P, HVCN1, IARS1, INTS7, IRAG2, ITCH, KATNAL1, KATNBL1, KCNJ15, KRT8,
LARGE2, LARP1B, LENEP, LRRC37A, LRRC8B, LRRN1, LRRN4CL, LSMEM2, LYZ, MARK2P8, MBLAC2, MILR1, MITD1, MPPE1, MREG, MRPL47, MRPS18AP1, MTCO1P40, MTCO3P39, MTHFD2, MTND4P24, NAALADL1, NAMPT, NAP1L3, NIPSNAP3B,
NOX3, NPAP1P3, NPM1P37, NPR3, NUDT4, OGFOD1, OR10V3P, OR13E1P, OR7E94P, OTUB2, PACRGL, PCDHA8, PCNPP1, PDK3, PEX13, PHB1P9, PIBF1, PLA2G1B, PLA2G4F, PPM1K, PPP4R1L, PRG4, PRRG1, PSAT1, RAB43P1,
RAB6C-AS1, RBM3, RBMS1, RCN1, RETREG1, RHOQP1, RHPN2, RLIG1, RP1-177A13.1, RP1-39G22.4, RP11-104D3.2, RP11-110I1.5, RP11-1217F2.9, RP11-1281K21.1, RP11-159F24.2, RP11-177C12.1, RP11-178C3.6, RP11-20O24.1, RP11-23E10.4, RP11-29O13.1, RP11-341N2.5, RP11-370B6.1, RP11-432B6.3, RP11-536P16.5, RP11-548N1.1,
RP11-574K11.27, RP11-57K17.1, RP11-587D21.1, RP11-62J1.3, RP11-690G19.4, RP11-74M13.4, RP11-805L22.2, RP11-848P1.9, RP11-85G20.1, RP3-417G15.1, RP4-756H11.5, RP5-862P8.3, RP5-961K14.1, RPL22P19, RPL5P34, RPL7P57, SAMTOR, SC22CB-1E7.1, SCML4, SCOC, SEC14L1P1, SENP3-EIF4A1, SEPTIN14P12, SERPINH1P1, SGMS2,
SHQ1, SIRT1, SLC35D1, SLC39A10, SMG1P2, SMIM13, SNTN, SOHLH1, SPINT1, SPPL3, SRGAP2C, SRP54-AS1, STXBP4, STXBP5, SUPV3L1, TBC1D19, TBC1D3P1, TGFBR3, THAP9, TM4SF19-DYNLT2B, TMEM126B, TMEM263, TMX2-CTNND1, TNNI3K, TP53TG3F,
TRUB1, TTC41P, TTC8, TUBB8P2, TXLNG, TXNDC9, USP14, UTP15, VEZT, VIL1, VNN1, WRN, XPA, ZMYM1, ZNF257, ZNF440, ZNF578, ZNF654, ZNF677, ZNF684, ZNF705EP, ZNF723, ZNF799, ZSCAN32, ZXDA

Set: Physiologic Versus Toxic Manganese GSE129336 1
Study: GSE129336
